BRD-A39996500_radicicol_HME1_3_h_1.11_um
Homo sapiens, Harmonizome dataset LINCS L1000 CMAP Signatures of Differentially Expressed Genes for Small Molecules

Set type: small molecule perturbation
Association: gene-small molecule associations by differential expression of gene following small molecule perturbation
Measurement: gene expression by L1000 assay

Increased expression (87):
1060P11.3, AKR1B10, AKR1C1, AKR1C2, ANXA10, ARHGEF2, BAG3, BLNK, BLVRB, CALML4, CDC6, CHAC1, CHORDC1, CRELD2, CTSE, CXCL9, DDIT3, DDX10, DNAJB1, DNAJB4, DNAJB9, DNAJC3, DYRK3, EDEM1, FGFR2,
FOLR1, GABRP, GCLM, GFPT1, GLRX, GUSBP11, HBD, HERPUD1, HMOX1, HSP90B1, HSPA13, HSPA6, HSPA8, HSPH1, HYOU1, IGHD, IGHM, IGKC, IGKV1-5, IGKV4-1, IGLJ3, IGLL3P, IGLV2-23, IRF8, JAG1,
JCHAIN, JMJD6, LONP2, MANF, ME1, MSX1, NQO1, OSER1, PAPSS2, PCBP2, PCCB, PDIA4, PIR, PLK2, POU2AF1, PPIB, PPP1R15A, PPP1R3C, PRAME, PRDX2, PRG2, RAD9A, RPL38, S100P, SDF2L1,
SEC24D, SLC38A1, SLC6A14, SLC7A11, SOX9, SRSF6, SULT1A1, TFPI, TLR4, TRA2A, TXNRD1, XBP1

Decreased expression (64):
- ACTA2 (actin alpha 2, smooth muscle)
- AREG (amphiregulin)
- ARL4C (ARF like GTPase 4C)
- ASS1 (argininosuccinate synthase 1)
- CCNF (cyclin F)
- CEBPD (CCAAT enhancer binding protein delta)
- CXCL8 (C-X-C motif chemokine ligand 8)
- DDX3Y (DEAD-box helicase 3 Y-linked)
- DMD (dystrophin)
- E2F5 (E2F transcription factor 5)
- ELK3 (ETS transcription factor ELK3)
- ELN (elastin)
- ELOVL5 (ELOVL fatty acid elongase 5)
- EPB41L4B (erythrocyte membrane protein band 4.1 like 4B)
- F13A1 (coagulation factor XIII A chain)
- FAM120A (family with sequence similarity 120 member A)
- FGFR3 (fibroblast growth factor receptor 3)
- FZD7 (frizzled class receptor 7)
- GAS1 (growth arrest specific 1)
- GLUL (glutamate-ammonia ligase)
- GPSM2 (G protein signaling modulator 2)
- HES1 (hes family bHLH transcription factor 1)
- HILPDA (hypoxia inducible lipid droplet associated)
- ICAM1 (intercellular adhesion molecule 1)
- IER3 (immediate early response 3)
- IGFBP3 (insulin like growth factor binding protein 3)
- IGFBP5 (insulin like growth factor binding protein 5)
- IL1RAP (interleukin 1 receptor accessory protein)
- JADE2 (jade family PHD finger 2)
- LUM (lumican)
- MMD (monocyte to macrophage differentiation associated)
- MTSS1 (MTSS I-BAR domain containing 1)
- MXRA5 (matrix remodeling associated 5)
- NFKBIA (NFKB inhibitor alpha)
- PBX3 (PBX homeobox 3)
- PDE9A (phosphodiesterase 9A)
- PDGFA (platelet derived growth factor subunit A)
- PEG10 (paternally expressed 10)
- PLAAT4 (phospholipase A and acyltransferase 4)
- PRKAR2B (protein kinase cAMP-dependent type II regulatory subunit beta)
- PTPRZ1 (protein tyrosine phosphatase receptor type Z1)
- QKI (QKI, KH domain containing RNA binding)
- RAMP1 (receptor activity modifying protein 1)
- RGS1 (regulator of G protein signaling 1)
- RGS2 (regulator of G protein signaling 2)
- RHOB (ras homolog family member B)
- RNF144A (ring finger protein 144A)
- RRS1 (regulator of ribosome synthesis 1)
- S100A8 (S100 calcium binding protein A8)
- SOX4 (SRY-box transcription factor 4)
- SPP1 (secreted phosphoprotein 1)
- SPRY1 (sprouty RTK signaling antagonist 1)
- TCF4 (transcription factor 4)
- TCIM (transcriptional and immune response regulator)
- TFAP2B (transcription factor AP-2 beta)
- TM4SF1 (transmembrane 4 L six family member 1)
- TMT1A (thiol methyltransferase 1A)
- TNC (tenascin C)
- TRIM24 (tripartite motif containing 24)
- TSC22D3 (TSC22 domain family member 3)
- TUBB2B (tubulin beta 2B class IIb)
- VSNL1 (visinin like 1)
- WEE1 (WEE1 G2 checkpoint kinase)
- ZFP36L2 (ZFP36 like 2 zinc finger CCCH-type)
